# MGS665 Human vast lat COPD v normal GSE27536

Organism: Homo sapiens
Source: Enrichr library SysMyo Muscle Gene Sets
Set type: genes differentially expressed in disease samples or models against controls
Resource: http://sys-myo.rhcloud.com/

Up-regulated or higher (98):
ROBO1 GAB1 RNLS TLE1 SMCO1 LRRC17 HPN PPFIBP1 DBI RASSF3 FYCO1 JUN EFHD1 RP11-166D19.1 BSG ARHGAP18 XXBAC-BPG181B23.7 RGMB CA14 MS4A8 SLC12A2 RP11-553L6.5 UBAP2 LDAF1 ZBTB20
RHOB GRIN3A ATP10D KLHL24 HERC1 RGS3 SNX27 LONRF1 FOSL2 RAB10 KDM6A ZAP70 HLTF FOS SPSB1 NPTN PRKCQ TMEM65 BANF1 ZCCHC8 REV1 KLF2 ZNF14 MID1IP1 TRA2A
CTD-2083E4.7 CYBA PRPF39 PIK3C2B MAFB RP3-325F22.3 APPL2 VSIG10 STK35 RASA2 HDAC9 FAT1 MIR29B2CHG SMURF2 KCNS3 KBTBD2 PLCL1 EMP3 MLLT10 RBM4B ALG2 TENT5C FRAS1 CSRNP1 ITPR1
CRADD BCL2 ASB3 AHR CETN3 NR3C2 MDN1 PCMTD2 EEIG2 ZYG11B SMAD3 RIGI CEBPB ANK3 SNAI3 EML1 PDP1 WWTR1 NAMPT APPL1 KLHDC3 FOXO3 ABR

Study: GSE27536
